LIMS1
Homo sapiens, Harmonizome dataset LINCS L1000 CMAP CRISPR Knockout Consensus Signatures

LIM and senescent cell antigen-like domains 1. The protein encoded by this gene is an adaptor protein which contains five LIM domains, or double zinc fingers. The protein is likely involved in integrin signaling through its LIM domain-mediated interaction with integrin-linked kinase, found in focal adhesion plaques. It is also thought to act as a bridge linking integrin-linked kinase to NCK adaptor protein 2, which is involved in growth factor receptor kinase signaling pathways. Its localization to the periphery of spreading cells also suggests that this protein may play a role in integrin-mediated cell adhesion or spreading. Several transcript variants encoding different isoforms have been found for this gene. [provided by RefSeq, Jul 2010] (NCBI Entrez Gene Database, 3987)

Link: https://ncbi.nlm.nih.gov/gene/3987
Set type: gene perturbation
Association: gene-gene associations by differential expression of gene A following perturbation of gene B
Measurement: gene expression by L1000 assay

Increased expression (249):
EPHB2, CADM1, DES, PCP4, ACP3, RNF167, PRUNE2, RPS4Y1, SNAP25, CD40, ZDHHC6, OLFM1, PTGDS, ACTG2, CXCL6, BRCA1, NCAM1, REG3A, PARM1, JCHAIN, DEFA5, DHCR24, GPD1L, OLFM4, CRYM,
RFC5, DEFA6, CLCA1, IGFBP2, CNN1, EEF1A2, CSRP1, CDC42EP3, CHRDL1, PRDX2, CCDC47, CXCL1, MATN2, IDH2, PCSK1, RGS13, TSC22D1, TSPAN7, TGM2, NES, LPCAT1, SMTN, SFRP1, SCN3A, RAD51AP1,
LMOD1, ENO2, IGFBP4, HYOU1, ARG2, ORC1, CST3, CHEK2, FECH, TMEM158, MYH11, FOXF1, MSMB, FUCA1, QPCT, PRKACB, KLK2, CIT, PLN, NR3C1, HSPB8, SEMA4C, OSBPL10, PAGE4, NUCKS1,
REG1A, SELENBP1, RDH11, BCHE, WFDC2, GFRA1, EPHX1, ITGA3, BMP4, INSIG1, SHCBP1, TST, NUDT4, CSGALNACT1, CCNB2, SLC26A3, FLNA, MPHOSPH9, CPOX, FZD6, CWH43, ADAMDEC1, CAV1, CDH3, DNASE1L3,
SCNN1A, C14orf132, KRCC1, CAPN6, GALNT14, FXYD6, TFPI, CLU, SMC1A, PGC, PPP1R3C, TNFSF10, TNS1, KCNMB1, TPSAB1, SYNM, FGF13, ARL4A, CSRP3, CXCL12, MRPL36, PLP1, SLC33A1, COCH, FABP1,
PSAT1, TOX, GSPT2, MYBL1, MICU2, ITGAE, DACH1, SORD, TXNDC9, ZNF274, PTGS2, ERP29, ALOX15B, ASF1B, PLA2G2A, VEGFA, MAMLD1, GNPTAB, AIM2, FIS1, SUV39H1, RARRES1, GPM6B, IGFBP5, NR1H4,
SPC25, ACTC1, ABCG2, SOSTDC1, XPO7, UQCR10, TBL1X, GINS3, PSPH, PLCB1, PLD3, EIF2AK2, KIF18A, FADS1, GPR88, ZNF589, ERI2, LEFTY1, PACSIN3, WWTR1, MAOA, IL13RA1, HELLS, DIRAS3, CDHR1,
PDZK1IP1, ALAS2, NDP, CTSW, UGT2A3, TMX1, SH3BGRL, SYT1, PYROXD1, CALB1, ESR1, ERCC6L, NAT1, SLC37A4, TSPAN4, IFT74, TGOLN2, LRP4, GTSE1, AMMECR1, LCN2, EPB42, BPIFA1, GIPC2, CHAC1,
CBX7, ORC5, SNX7, PID1, PRPS2, LRRC19, NBEA, BCAP31, ANGEL2, GANAB, DDOST, ABCB1, LDB3, KLK3, TMEM35A, SUCLG2, RBPMS, C7, MAOB, ZNF443, PLK1, DENND1B, SLCO1B3, PARPBP, HTR3A,
TRAF5, MYO5C, LDAH, TRIM37, DTWD1, ALDH1A2, CHN2, HAUS6, CHKB, PRKCA, SULT1C2, TFF1, P3H2, SETBP1, FABP6, P2RY14, DMD, PITX2, INPP5A, XK, IL33, DCXR, GCLC, THAP10

Decreased expression (250):
THBS2, MAP7, S100A8, SCGB2A2, GAS1, AREG, INHBA, POSTN, COL5A2, S100A9, PEG3, COL10A1, SFRP4, DSP, SCGB1D2, ASPN, SSBP2, PERP, SNAI2, LRRC15, ANXA1, COL3A1, JMJD6, BEX4, ADM,
DDX21, CD36, NPEPL1, DCN, TNFAIP6, AEBP1, CRIP1, VCAN, CEL, GNAS, COL5A1, MFAP5, IFIT1, RGCC, TM4SF1, COMP, MARCKS, EMP1, KLF6, F2RL1, C5AR1, SERPINB2, PPARG, BHLHE41, ACTA2,
DENND5A, PCOLCE, FABP4, MMP11, PITX3, SERPINB5, G0S2, COL11A1, LOX, MX1, PPA1, SYNGR3, HSPA1A, TIMP3, HSD17B2, SPATS2L, KRT23, TGFB3, AAMDC, CTSZ, PLBD1, CA2, RBMS1, CXCL10, SEPTIN11,
EGFL6, IRF7, KRT7, ALDH7A1, THBS4, ATF3, HOXB2, GUSBP3, PLXNC1, ECM2, IER5, CTSK, EDN1, ZDHHC11, LOXL1, SLC2A3, CD14, MYO1B, PLAAT3, SAT1, NID2, SPARC, TWIST1, TCP1, NPR3,
ZNF586, MMP1, ECM1, ITGBL1, BGN, ITGAM, FBLN2, COL15A1, FDX1, IFI6, CLTB, RGS4, IL1RN, KRT5, FPR1, PSCA, TMEM204, SLPI, LAMP5, PDGFRB, MXRA5, FTH1, IFIT3, UAP1, SGK1,
FSTL1, SCGB2A1, SLC20A1, S100A7, SPRY1, RSAD2, TCN1, ANXA3, ADD3, NTM, TPM4, APOD, AUTS2, PLXDC1, S100A2, GUCY1A1, OLFML2B, HK2, MIR22HG, RCAN1, AHR, MMD, ADIPOQ, RGS16, PDGFRA,
COL16A1, GJA1, BBOX1, AZGP1, TXN, PIP, TRIM29, ZSCAN18, ARID4A, DIMT1, RALB, XAF1, MAGEA3, TNFAIP3, CLNS1A, CXCL8, GAB2, BTG3, IFI44, RRAGC, MAP1LC3B, CD59, SLC38A2, FNDC3B, CRK,
ZNF91, RCAN3, PLIN2, ATP8B1, CLEC11A, NEAT1, CCNB1, MTCL1, GMFG, S100A12, PDE4DIP, FHL2, OAS3, ANXA10, C3AR1, HSPA6, MRPL18, HEBP2, CEACAM6, KLF2, CXADR, PLK3, SLC31A2, CD55, ADAMTS5,
CTSV, TOX3, BAMBI, PTS, IVNS1ABP, EPYC, ATP1B3, FST, CRISPLD2, IFI44L, TFRC, PTGIS, SLC39A14, TFF2, ADAM8, TPPP3, XIC, ISG15, TMPRSS4, CSAD, OAS1, SORL1, MBD2, SERPINB1, NT5E,
TAP1, RGS1, IFRD2, LDHA, DEFB1, ME2, PCNA, PER1, TBC1D8, DYNLT1, SRPX2, PXDC1, SEPTIN8, CCN2, COLEC12, GPX4, PTPRC, THBS1, IFNGR1, CDKN1A, ITGA6, OLR1, TMEM45A, SH2D4A, MGST3
